Organism: Homo sapiens
Source: Enrichr library LINCS L1000 Chem Pert
Set type: genes differentially expressed after treatment with a drug or compound
Resource: https://clue.io/

Up-regulated or higher (59):
GPNMB, FAH, POSTN, GASK1B, CHI3L1, PAPSS2, H1-2, WASHC4, DUSP22, DCN, PARP2, DSP, COL11A1, ADAMDEC1, CYP1B1, NUPR1, THBS2, XIST, GAGE3, ADRB2, MT1E, MFAP5, EPHA3, MAN2B1, TOB1,
IGL, ADA, GPRC5B, CILP, SELENOP, SORL1, C5AR1, TMT1A, KIF20A, RHOB, CD9, PMAIP1, RPS6KA2, EXPH5, EVI2A, THBS1, SRSF6, SST, ISG15, ASPN, COMP, SPARCL1, H2BC12, GNAI1, SFRP4,
SPON1, ETNPPL, GRAMD2B, IFIT1, HOPX, EGLN3, LRRC17, IFI27, LUM

Down-regulated or lower (20):
ADGRG2, CCND2, CEACAM6, DDX3Y, E2F2, ETV5, EZH2, FGG, IGFBP2, KDM5D, KIFBP, MYO10, NET1, NME4, OPN3, PHLDA1, POLE2, RFX5, SERPINB9, SERPINE2

Set: LJP005 HS578T 24H-PF-477736-0.12
